Set: Sildenafil_SNU-423
Species: Homo sapiens
Database: Harmonizome dataset Tahoe Therapeutics Tahoe 100M Perturbation Atlas
Description: Sildenafil perturbation in SNU-423 cell line (Tahoe Therapeutics)
Set type: drug perturbation
Association: gene-drug perturbation associations by differential expression of gene following drug perturbation
Measurement: gene expression by RNA-seq

Increased expression (100):
KCNMA1, MYH9, TRIO, PDE10A, IGFN1, HSP90AB1, ZMIZ1, CADM1, EEF1A1, FNIP1, EEF2, MSN, NPM1, DST, P4HA1, HSP90B1, GOLGA4, HELZ, FTH1, MACF1, HDAC9, AFF3, FMNL2, SMG1, NAV2,
CDH13, JMJD1C, ZFAND3, ATP13A3, SNX9, KMT2E, FLNB, HIVEP2, ZNF292, SFTPA2, NDRG1, PABPC1, P4HB, CCBE1, OPTN, APP, NEDD4L, ADM, GRIN2A, UBA6, FNDC3B, VEGFA, OGA, SPARC, EPB41L2,
FRMPD4, HSPA9, CALR, MAGI2, PCBP2, AGAP1, RBM39, MXI1, SPTBN1, RND3, YEATS2, GLS2, ZSWIM6, PPP1R15A, LPP, BNIP3, PPP6R3, PLIN2, AKT3, CANX, SETD5, BCLAF1, DUSP10, SEPTIN9, AFF4,
RAB7A, NEK6, RB1CC1, MYOF, PUM2, IARS1, KDM2A, CCNL1, GBE1, ERBIN, HERC4, GPBP1, ENO1, HNRNPU, MMP12, MYO10, APLP2, SDK1, FAM219A, PFKFB4, ERRFI1, IGFBP3, DYNC1H1, FHIP1A, COL6A3

Decreased expression (100):
BICC1 TPT1 TMSB10 DCBLD2 MARCKS GAPDH HLA-B FN1 VCL MT2A RPS24 RPL23 RPL35A OSMR FTL TFPI HIF1A RPLP2 ITGB1 KLF6 IER3 EIF1 PARP14 EXT1 NABP1
GNAS ACSL4 RPL37A SERPINE1 MKI67 IFI16 COL1A1 FRMD4A RPS19 RIGI IFITM3 IFI6 PHLDB2 RPLP1 BASP1 IRF2BP2 CD44 PALLD NAMPT ARPC2 THBS1 IFITM1 RPL26 RPS21 TOP2A
CENPF HDAC8 RPL19 RPL34 STAT1 THBS2 SCD CLIC4 SLC38A1 ABCA1 AHNAK ADNP CENPE IFIT3 ARL6IP1 PNRC1 TGFB2 SLC38A2 TUBB PTPN12 RPL36A MAML2 RPL38 ITGA3 NCOA7
ASPM RTN4 RRBP1 PITPNC1 RPS28 SYAP1 MT1X B2M CTNNB1 RPL9 RPLP0 MX1 RPL36 PALM2AKAP2 RPL32 RPL17-C18orf32 COL1A2 NFE2L2 RPL35 TMSB4X STK17A SLC25A5 CASK ANKRD1 NHS
